# CB-87-GT98_1uM

Organism: Homo sapiens
Source: Harmonizome dataset NIBR DRUG-seq U2OS MoA Box Gene Expression Profiles
Set type: drug perturbation
Association: gene-drug perturbation associations by differential expression of gene following drug perturbation
Measurement: gene expression by RNA-seq

Dose=1uM, Necrosulfonamide, Covalent Necroptosis Inhibitors;Reduces sulfur mustard intoxication targeting GSDMD, MLKL (Novartis, 1566236)

Increased expression (5):
MYL6, NPC2, PHF24, PTH2, ACTG2

Decreased expression (99):
PHB2 MAPK3 PVR CLIC1 MZT2A ZMAT5 SNRPB APEH ZC3H7B MRPL37 GOLGA7 CMC2 MYDGF CSRP1 AP2S1 FITM2 PNKD MAFF COQ6 SRRM5 MZT2B TRIP6 CAVIN1 SHB GAPDH
ZNF771 MRPS34 SARDH LRFN4 YDJC TUFM PLP2 RPLP1 RNPEPL1 DVL2 PSMD13 QSOX1 GSDME COX6B1 NHP2 ARPC4-TTLL3 AEN PARK7 SERTAD1 CALR LRIG3 STRADA SDHB STX6 RNASEH1
CIAO2B THRB MGAT5 ITSN1 TSPO CEP152 MAP3K11 SLC52A2 GPX4 IFFO2 SERF2 SETD7 CCNI FES BCL2L12 URM1 AAAS PFN1 COMMD4 JPT1 SELENOW MCM10 PSMG4 TXNL4A FASTK
P4HB LOC112694756 C6orf89 MED15 RPL29 PPIB PSMD8 SNRPC TNFRSF12A TAGLN2 TK2 MCRIP1 VAT1 RBCK1 MT1E ARMC10 KCNN4 CDYL2 PER1 COL6A2 TSPAN4 HMOX2 OCEL1 INTS11

Link: https://pubchem.ncbi.nlm.nih.gov/compound/1566236
